# palbociclib_SW 1088

Organism: Homo sapiens
Source: Harmonizome dataset Tahoe Therapeutics Tahoe 100M Perturbation Atlas
Set type: drug perturbation
Association: gene-drug perturbation associations by differential expression of gene following drug perturbation
Measurement: gene expression by RNA-seq

palbociclib perturbation in SW 1088 cell line (Tahoe Therapeutics)

Increased expression (100):
COL6A3, TGFBI, ITGA5, NDRG1, NAMPT, FAM13A, IGFBP3, HYCC1, ZC3HAV1, ELL2, SERPINE1, FNDC3B, ARRDC3, ADM, SOD2, MYH9, HOOK2, SLC2A1, TRIO, SHB, POLR2A, ERO1A, P4HA1, KCNMA1, ESYT2,
RAB1A, ZNF292, HLA-B, TRA2A, COPA, RND3, SMAD3, KIRREL1, ANXA2, ZMIZ1, GBE1, SKIC3, NRXN3, RNF24, CYLD, KMT2E, PKM, EPAS1, AKAP9, COG5, ERRFI1, PLEC, ZNF395, OGA, RNF145,
HELZ, SLC6A6, NPM1, SLC2A3, LOXL2, MATR3, LOC112694756, TENT5A, RLF, CALR, FLNA, NEDD4L, CADM1, HNRNPC, PLOD2, HILPDA, PGK1, IFRD1, YWHAZ, HSP90AB1, ANXA1, BHLHE40, PAG1, P4HB, TXNIP,
TBC1D23, B2M, GFPT1, RBM39, SEC24D, UGCG, DDIT4, RICTOR, TNIP1, ZSWIM6, UBA6, IQGAP1, BNIP3, EEF1A1, YWHAG, PDGFRB, HBP1, EIF2AK3, PDPK1, SEPTIN9, UBC, PPP1R15A, PABPC1, KANSL1, TENT2

Decreased expression (100):
VIM, FN1, F3, MT2A, TIMP3, CXCL8, CDH13, LOX, HMGA2, TMEM158, POTEF, TMSB10, SERPINE2, VCL, ENO1, PDE4D, PRSS23, AKAP12, ASPH, FBXO11, HSPA5, RAI14, PSD3, TOP2A, PTMA,
COL1A2, RAD51B, PDLIM5, PTPN12, CDK13, TPM1, GNAS, BIRC6, RBMS1, SEMA3A, S100A6, DIAPH3, SMURF1, CCDC88A, OSMR, TPM4, AGAP1, GNB1, CDK6, ACTG1, VEGFC, DCBLD2, SOX5, MKI67, ZMYND8,
LGALS1, COL5A2, TAS2R14, ERC2, CENPF, RASAL2, TUBA1B, ROS1, NSD3, RASA2, EFNA5, PALM2AKAP2, RPLP1, CCM2, TFPI, BMPR2, PTP4A2, PDE10A, PRPF40A, CDR2, LAMB1, SMURF2, RPL31, ADAMTS6, CCDC18,
YWHAB, ASCC3, CCND1, EHBP1, ROCK2, SCD, SRGAP1, PCNX4, ITGB1, NUCKS1, BCAR3, INHBA, NALF1, CLIC4, ARHGAP22, CSMD2, RIC8B, SLC4A7, NRP1, ACSL4, AFF3, PYGL, CRK, SH3RF3, CDK14
